# ADAR

Organism: Homo sapiens
Source: Harmonizome dataset LINCS L1000 CMAP CRISPR Knockout Consensus Signatures
Set type: gene perturbation
Association: gene-gene associations by differential expression of gene A following perturbation of gene B
Measurement: gene expression by L1000 assay

adenosine deaminase, RNA-specific. This gene encodes the enzyme responsible for RNA editing by site-specific deamination of adenosines. This enzyme destabilizes double-stranded RNA through conversion of adenosine to inosine. Mutations in this gene have been associated with dyschromatosis symmetrica hereditaria. Alternative splicing results in multiple transcript variants. [provided by RefSeq, Jul 2010] (NCBI Entrez Gene Database, 103)

Increased expression (250):
MAP7, EGR1, CHAC1, ASNS, ATF3, DDIT3, XBP1, S100P, CEMIP, ADM, CXCL2, IFRD1, DDIT4, FST, CA2, STC2, SLC38A1, TFF1, GADD45A, VAV3, TIPARP, GADD45B, ISG15, TRIB3, CXCL3,
TSC22D3, TSC22D1, UBE2L6, PROM1, AUTS2, MPO, HMGCS2, LXN, GALNT7, CXCL10, MX1, IFIT1, H2AC6, DDAH1, SLC38A2, PLAAT3, GARS1, GCH1, STAT1, AREG, PLSCR1, INHBA, FOSB, PTP4A1, ATF4,
BTF3P11, VCAM1, CXCL9, SPRY2, SLC7A5, GSTM3, CTH, AGR2, SIK1, JUNB, F2RL1, NRCAM, THBS2, DLK1, H1-0, ISG20, PLAAT4, SLC3A2, CD55, IRAG2, CNPY3, RHOBTB3, BTG1, AEBP1, ICA1,
ABLIM1, DDX10, HTRA1, TARS1, CHIC2, EGR3, EGR2, CEBPG, WARS1, LGALS4, NAMPT, MCM2, PPP1R15A, MYB, CILP, ITPRID2, CBFA2T3, RELB, MAP1LC3B, YARS1, WTAP, SLC1A1, CNTN1, RUNX1, TUFT1,
VNN1, CCNA2, IFI44, ABCG1, CD69, RRAGD, SFRP4, TCIM, GBP1, PLK2, CD1E, FTH1, SPINK2, SOX9, ANXA10, KRT7, NNMT, PRSS3, MBNL2, IFI6, HES1, P3H2, NRIP1, TTC39A, SPAG1,
COL10A1, ZEB1, PARP12, IRF1, ARHGEF2, TNFAIP3, SARS1, H2BC12, GOT1, AZGP1, CXCR4, EXT1, NIBAN1, VAMP2, TBX2, KLF6, H2BC5, FOS, LCN2, ATP2A3, SAT1, TES, DYNLL1, TFF2, RGCC,
IKBKE, IFIT5, GUCY1A1, OAS1, SSBP2, ITGAV, PIEZO2, DMTF1, TFF3, DKK3, TCN1, IFI35, CXCL11, CA12, PMAIP1, SERPINB1, FA2H, UGT2B28, RND3, BACH1, TM4SF4, ZNF165, DGKD, NUAK1, CD52,
PAPSS2, RHOB, IFI44L, TIMM9, IFT20, PSAT1, STK17A, TPD52L1, HSPA5, PFKL, MARS1, GTPBP2, ZCCHC8, UPP1, PAWR, IFI27, SLCO4A1, UFM1, CHP1, SCG5, IER2, STAP2, DUSP6, IFIH1, TSC22D2,
MYC, SELL, MORC4, NOX4, POLDIP2, VNN2, PLA2G4C, MREG, RAD23B, TRIM14, MANBA, CXCL12, GEM, PTK2B, DACT1, DNAJB2, MED13L, EVI2A, NR4A2, FABP7, INTS6, MCUB, ADAM28, MTHFD2, MET,
TNFRSF12A, SP100, MARCKSL1, RAB32, ODC1, PTS, RPP38, POMZP3, FJX1, ADO, MAFF, GUCY2C, SP110, EIF1, RFTN1, DNAJB9, ARHGEF18, SPINK1, CEP70, ING3, BUD31, NFIL3, MYO6, GDF15, DHRS2

Decreased expression (248):
SFRP1, ANPEP, SELENBP1, TGFBR3, KRT5, CES1, DEGS1, NELL2, MT1E, IARS2, MAFB, CYP4B1, CRABP2, OLFM1, BCHE, SYT1, CTSH, HACD3, CSTA, XPO7, ATP2B4, MMP12, OLFM4, MSX1, MAOA,
MAB21L2, FLNA, LPCAT1, MDFIC, ADAM10, NEFH, EPHX1, PRDX2, RFX5, NFIB, SERPINF1, ST6GAL1, PLTP, PIR, MAGEA3, CAV1, RNH1, COLEC12, CCNF, SEMA3C, B4GALT5, CHRDL1, PCOLCE2, CCL13, FCGRT,
PENK, BAMBI, GPNMB, ANP32A, CLU, MPZL2, C1orf115, MAOB, HEATR1, GAS1, SLC6A15, HNMT, ARG2, STEAP1, SDC2, DES, GLO1, TARBP1, COL6A1, LGALS1, UCHL1, IL27RA, SYNE3, IDH2, PDLIM4,
PEG3, SFN, LYVE1, EIF2S3, SLC7A8, NRN1, TMT1A, STON1, ENPP2, RRS1, SEMA4C, PRKAR2B, EMP2, CDK19, ABCG2, CTSB, ABHD6, NSG1, CSGALNACT1, CLIC2, TXN, RNASE1, MAGEA12, AHNAK, NDP,
RNPEP, XIC, NAAA, ACTG2, ADCY9, CHKB, APOD, CCL18, GSN, SLC39A4, COL6A2, PPIC, ENAH, KRT14, SCARA3, RAB4A, WFS1, ALB, WFDC2, NFATC3, NID1, MATN2, EPAS1, KRT15, TUBB2A,
TNS1, ID2, RIMS3, MPPED2, SETBP1, LY6D, PALMD, FCER1G, GZMB, DDHD2, PRKCA, ALDH1A2, CD93, DEFA5, ADCY2, LDOC1, FGF9, KCTD12, PARP1, SYNM, GOLGA8A, CSRP1, MGST3, KIAA0930, TBX3,
CPM, ATP1B3, CCL5, SUCLG2, SORBS1, HLA-DRB1, FZD10, ZNF423, GPD1L, ITGB3, DIO2, IDH1, SIRPA, CYRIA, ALDH9A1, S100A9, PBK, KRT6A, TGM2, MAGEA11, CS, CDH3, PLA2G2A, FHL1, CDKN2C,
USP13, HCK, CTTN, P2RY14, BAG2, KIF20A, RASA4, DRC9, ODAM, PRF1, TBC1D4, FIS1, CDC42EP4, RUNX3, NPTXR, TGFBR2, MLLT11, S100A4, FAXDC2, ADGRG2, F8, SERPINB3, MT1G, NDN, EIF1AY,
CALHM2, SULT1A1, IL1R1, BIN1, PCP4, WNK1, SMTN, CANT1, MUC16, NAGA, MFHAS1, SRSF1, SLC16A1, PRKCB, GABRP, CLSTN2, COL4A5, TOMM20, TPM2, LAPTM4B, CENPF, CRIP1, SLC39A6, DIPK1A, IFI30,
PGC, PNMA1, NBEA, MME, NCAM1, GPX1, DBN1, KCNN2, GYS1, DAAM2, SCPEP1, MPP1, CCR1, PPP1R1A, ADCY3, PRKDC, DLL3, KCNMB1, BTG2, EIF4B, GRB7, PDE4A, CHERP

Link: https://ncbi.nlm.nih.gov/gene/103
